# PIK3CG knockdown 96h PC3

Organism: Homo sapiens
Source: Enrichr library L1000 Kinase and GPCR Perturbations
Set type: genes differentially expressed after knockdown, knockout, mutation or overexpression of the named gene
Resource: https://clue.io/

Up-regulated or higher (300):
ABCC8 ACTL7B ADAMTS7 ADCYAP1R1 ADIPOQ ADM2 ADRB1 ANKMY1 APBA1 APEX2 APOBEC1 AQP6 ARF1 ARHGEF16 ARHGEF6 ARID4B ASIC3 ATAD2B ATF7 ATP11A ATP2B3 ATP8B2 AVPR1B BAG5 BCOR
BCR BRF1 C1orf159 CACNG3 CASZ1 CBLB CBX6 CBX7 CCDC40 CCN1 CCR6 CD36 CDKL1 CDKN1B CDKN2A CEMP1 CEP135 CEP162 CFAP410 CHGA CHMP1A CHRD CHRNA4 CLCA2 CLDN9
CLMN CNGB3 CNTFR COL17A1 COL4A4 COPE COQ7 CORO7 CPNE7 CPSF1 CREBBP CRTC1 CRYGC CYP3A4 CYP3A43 DCUN1D2 DDX17 DDX24 DGKQ DHX40 DLG4 DMRT1 DNAH7 DNM2 DPYSL4
DRP2 DSN1 DTNB DTX2 DTX2P1-UPK3BP1-PMS2P11 DTX4 DYRK1B E2F1 ECE1 EEF2 EEF2KMT EMP2 ERICH1 EVPL EXOC7 EXTL3 FAM120A FAM182B FGF8 FLG FLJ20712 FNDC11 FOXD2 FOXO1 FOXP3
FSD1 FSTL4 FUS GDF11 GDF5 GFRA2 GPR45 GPR6 GRIK5 GRIN2C GRK2 GTF2F1 GUSBP3 H2AC14 H2BC14 HCN2 HCP5 HDAC11 HEATR1 HMG20B HNRNPA0 HSD17B3 HTR7 HYDIN IGKV1-5
IGKV3-20 IGKV4-1 IL12A INPPL1 IQSEC3 ITGAL KCNH4 KCNJ10 KCNJ14 KCNQ1 KCNQ4 KDM5C KIAA0087 KIAA0319L KIF11 KIF25 KMT2A KRT6A KRTAP5-9 LAMP2 LAPTM4A LDB1 LIMK1 LINC00115 LOC730227
LOXL1 LRP5L LY9 LZTS3 MAPKAPK5-AS1 MBD2 MED18 MED6 MEX3D MGAT5 MICU1 MLL4 MORN1 MPIG6B MRPS2 MTHFR MTMR3 MTO1 MUC7 MYBPC3 MYL10 MYLK3 MYO1C MYO6 N4BP2L2-IT2
NDEL1 NDST1 NDUFAF5 NEUROG1 NFIX NNAT NPEPL1 NRIP2 NTN1 NUMA1 OTUB1 PAPOLB PATJ PCDH1 PCDHGA10 PCNT PDE4DIP PDK2 PDX1 PENK PGK2 PGLYRP4 PHACTR4 PHF20L1 PHLDB1
PICK1 PIK3IP1 PITPNM3 PITX3 PKP1 PLCB2 PMPCA POLL POU2AF1 POU2F2 POU6F1 PPEF1 PRDM16 PRPF31 PRSS1 PTMA PTPRN2 PZP RAB27B RABEP2 RALGPS1 RFX1 RGR RHO RHOBTB2
RIBC2 RIPOR2 ROR1 RPL13 RPL17 RPL3 RPL7 RPS14P3 RPS2P45 RPS8 SAA3P SCO2 SCTR SEC14L3 SEZ6L SFRP5 SFTPB SGCA SIAH1 SIRT7 SLC10A3 SLC12A9 SLC67A1-AS SLC6A11 SLC6A8
SLC7A2 SLC7A8 SMAD1 SNAI1 SNRNP70 SOX15 SPATA1 SPATA31C2 SPRR1B SRPK2 SSRP1 STX16 STX18 SUGP1 TAFAZZIN TBCD TBX6 TEKT2 TENT5C TIMM44 TMEM238L TNFRSF21 TNK2 TNXB TRAFD1
TRAPPC10 TRBC2 TRIM38 TRMT9B TSPAN32 TSPAN9 TUBB3 TUBGCP2 TXK UTY VPS13C VPS13D VSIG10 WASL WDR37 WWC3 YBX2 ZC2HC1C ZCWPW1 ZFYVE16 ZNF358 ZNF384 ZNF536 ZNF76 ZNF771

Down-regulated or lower (300):
AAAS, ABCF2, ABHD3, ABHD8, ABI2, ACSL3, ACVR1B, ADH7, AKIP1, ALDH1A2, ALPP, AOX1, APOM, ARFGEF2, ARHGAP6, ARK2N, ASPM, ATP2C1, ATP5MC3, ATXN1, BACH1, BCAS2, BET1, BLMH, BMP8B,
BYSL, C2orf72, CAPN6, CAVIN3, CBX5, CCDC30, CCDC70, CCDC86, CCNB1, CD4, CD80, CDC37L1, CDK5RAP2, CENPI, CHI3L2, CHRM2, CHRM5, CIDEA, CKS1B, CLDND1, CLEC4A, CNOT1, CNR2, CNTN1, COPS5,
COX10, CUL5, CYP3A5, DCLRE1B, DDX19A, DDX42, DDX43, DHRS7, DHX30, DLC1, DLEU1, DMC1, DNM1L, DPY19L4, DUSP14, EEF1E1, EIF2B3, EIF2B4, ENOPH1, EPB41L3, ERI2, ERP44, EVI2A, EXOSC2, EXTL2,
F10, F11, FABP1, FCGR2C, FDPS, FGB, FGL1, FNDC3A, FPGT, FRAT1, FRYL, FUT4, FXN, GABRR1, GADD45GIP1, GAPVD1, GART, GET1, GGT5, GLB1L, GLS2, GPA33, GPC5, GPR137, GPRC5C,
GTF3C3, GUCY2C, H2AC11, H2AZ2, H2BC11, H4C13, HEATR3, HGSNAT, HLCS, HMGCS1, HRG, HSD3B2, IL23A, ILKAP, IMMT, ITPR2, ITSN1, JAK2, KHDC4, KIF22, KIFC1, KLF3-AS1, KLHL18, KRT35, LARP4B,
LIPG, LMAN1, LOXL2, LYPD1, MACF1, MAGEB1, MAP7D3, MAPT, MARCHF1, MED20, MED8, MIEF1, MINDY2, MIPEP, MMD, MOK, MRPL15, MRPS14, MTF2, MTFR1, MTMR6, MVD, MZT2A, NANS, NDUFB4,
NEU1, NKAPD1, NLGN1, NLGN4X, NOP16, NOS3, NUDT15, NUFIP1, NUSAP1, OGFOD1, OR12D2, OSMR, P2RY1, PAH, PAOX, PAX8, PBLD, PCID2, PCNX1, PCNX4, PDCD10, PDE6D, PDHB, PHLDA2, PKP4,
PLA2G3, PLAC1, PLD1, PLOD3, PMS2P1, POLR1C, POMT1, PPP1R11, PPP1R7, PPP2R1B, PPP2R5A, PRKCA, PRKD3, PRODH2, PSMA2, PSMB10, PSMC2, PTPN9, RAB22A, RAD51, RAP2B, RB1CC1, RBBP8, RBM12, RBM19,
RDH11, REXO2, RFC2, RGP1, RIMS2, RNF5, ROCK2, RPAIN, RPL29, RPL9, RPS6KA6, RPS6KB2, RRH, RTF2, SAMD4A, SCFD1, SCG2, SCRN3, SEC23B, SEMA5A, SERPINF2, SFT2D2, SGCE, SIKE1, SINHCAF,
SLC13A4, SLC26A6, SLC39A9, SLC4A1AP, SLC6A5, SLCO1B1, SLCO2B1, SMAD9, SMAP1, SMARCD1, SNAPC3, SORBS2, SOX2, SPRED2, SRR, ST20, ST3GAL6, ST6GAL1, STAMBPL1, STRN3, STX6, SURF2, SUSD5, SVEP1, TAF12,
TAP2, TAPBP, TAS2R16, TEX2, TGDS, THAP7, TIA1, TIMCC, TIMP1, TMED7, TMEM50B, TMT1A, TNFSF8, TOMM40, TPH1, TPM3, TRIM14, TRIM23, TRIP11, TRPM6, TSR2, TSR3, TTC38, TTC39A, UBA3,
UBE2I, UBFD1, UMOD, UMPS, UNC5C, UQCRC2, URB2, USP9X, UTP18, UTP25, VIL1, VPS13A, VPS41, VPS54, YIPF3, YIPF4, YIPF6, ZBTB44, ZDHHC17, ZFYVE21, ZNF197, ZNF510, ZNF550, ZNF764, ZW10
